CPC006 H1299 6H-ct-200783-10.0
Homo sapiens, Enrichr library LINCS L1000 Chem Pert

Set type: genes differentially expressed after treatment with a drug or compound
Resource: https://clue.io/

Up-regulated or higher (102):
PAPPA2 DAP HSP90B1 CILP SOX11 ASS1 CDC42EP1 CPNE6 ZNF586 CPN1 WASHC4 ARG2 BLM TRAPPC3 SPICE1 MTHFD2 CD86 EPS8 CACFD1 FOXC2 PTK2B NOX1 AMZ2 PHGDH PODNL1
NOS3 MFNG PPP1R14B CDHR1 NR0B2 CDH3 CNPPD1 ANKRD36BP2 PKP3 SIGLEC8 CCZ1 REEP4 APOE NR0B1 AQP1 IL1R2 CALM3 RECK CYP2B7P SYNGR3 SLC27A3 EGOT ITGB6 BTD CXCR4
CDK6 AGO2 BSPRY FABP5 DICER1 COX16 RREB1 RPL18 DNAJB12 ITGB5 CDC27 CDC45 NREP EDEM3 XK AP3S2 CAPN10 ALDOB LAP3 HSPH1 BBX PKLR RPA1 TRAPPC11 GABBR2
MAGOHB NPEPL1 ABCF2 NPBWR2 CDH2 CTTN CHAF1B VCL DBH ADCY2 CACNA1B GP6 CEP97 RITA1 CRCP MELK CCND3 RHOV CAPN11 ELAC2 CYP2C18 TMEM258 TLCD3A CNMD UTP25
DNAJA3 ERLIN1

Down-regulated or lower (86):
AAK1, ABCC8, ACAA2, ADGRB1, ADK, AFF1, AKIRIN2-AS1, AKR1A1, ALDH7A1, AOX1, ARID5B, ASAP3, ASMTL, ATP2B1, ATP6V0C, ATXN1, BAHCC1, BAHD1, BCL2L13, BCL7A, C1orf35, CAB39, CAPRIN2, CBS, CCDC40,
CD22, CD63, CDK10, CFAP68, CLCNKB, COPE, COPS7B, COPS8, CPN2, CRYZ, CTSE, CTTN, DCAF6, DCAF8, DDR2, DNAJC22, DNTTIP2, DTX2, ECEL1, ERVMER34-1, ESRRG, FERMT2, FKBP4, GABBR2, GJD2,
GNAI2, GPAA1, HCN2, HEY1, HS3ST1, HTR3A, HTR5A, IDH1, IFRD2, IFT122, IFT74, ITGA8, KDSR, KIAA0509, LAMP5, LMO4, LPGAT1, MAMLD1, MTERF3, NIPSNAP1, NPAS2, NPM1, PLA2G15, PPP2R5D, PREPL,
PSMG1, PUS7L, RBPMS, RMC1, SESN1, SGF29, STX1A, TNFRSF4, YRDC, ZNF443, ZNF821
